Tucidinostat_A-427
Homo sapiens, Harmonizome dataset Tahoe Therapeutics Tahoe 100M Perturbation Atlas

Tucidinostat perturbation in A-427 cell line (Tahoe Therapeutics)

Set type: drug perturbation
Association: gene-drug perturbation associations by differential expression of gene following drug perturbation
Measurement: gene expression by RNA-seq

Increased expression (100):
AREG HSP90AA1 HSP90AB1 SLC2A3 NLGN1 CCN2 PCBP2 ANXA1 ANKRD12 JMJD1C YBX3 PRDX1 SPATS2 EGR1 LRBA TPM3 EHBP1 DPYD RTN4 RASAL2 UAP1 RRM2 SYT1 TFPI TGM2
AKAP12 HERC4 ALDH1A1 IGF2BP3 ITGA2 PHF21A KDM2A CARD16 MACF1 CCSER1 ANKRD17 VMP1 MED12L SRGAP1 BNIP3L NEBL FSTL5 NALF1 SERPINB2 TBC1D5 ZNF292 IMMP2L KDM4C AKT3 HMGCS1
BABAM2 AGAP1 SMC4 RBMS3 EIF4G3 FAM168A UTRN BIRC6 P4HA1 MBNL1 FBXL7 NHSL1 USP34 BCLAF1 ERC1 GCG KSR2 EPHA6 TOP2A GSK3B SEMA3A EIF4G1 PCDH9 DDX39B ASXL2
MED13L UBC CSMD3 MYADM TSPAN5 MAP1B INTS6 ACLY KCNQ5 CEP192 PABPC1 PICALM FLNB TANC2 PFN1 ZSWIM6 MSN MTCL1 POTEF PLEKHA5 DTNA RABGAP1L TRA2B MARCHF4 MAML3

Decreased expression (100):
- VIM (vimentin)
- GAPDH (glyceraldehyde-3-phosphate dehydrogenase)
- TMSB10 (thymosin beta 10)
- PDE4D (phosphodiesterase 4D)
- RPL35A (ribosomal protein L35a)
- RPLP1 (ribosomal protein lateral stalk subunit P1)
- MMP12 (matrix metallopeptidase 12)
- EIF1 (eukaryotic translation initiation factor 1)
- FTL (ferritin light chain)
- CUBN (cubilin)
- HSPA5 (heat shock protein family A (Hsp70) member 5)
- ERRFI1 (ERBB receptor feedback inhibitor 1)
- TPT1 (tumor protein, translationally-controlled 1)
- MYL12A (myosin light chain 12A)
- LOC112694756 (uncharaterized LOC112694756)
- RPL23 (ribosomal protein L23)
- HNRNPA2B1 (heterogeneous nuclear ribonucleoprotein A2/B1)
- BIRC3 (baculoviral IAP repeat containing 3)
- HNRNPU (heterogeneous nuclear ribonucleoprotein U)
- RPL19 (ribosomal protein L19)
- HSP90B1 (heat shock protein 90 beta family member 1)
- AHNAK (AHNAK nucleoprotein)
- KDM3A (lysine demethylase 3A)
- DCBLD2 (discoidin, CUB and LCCL domain containing 2)
- ACTG1 (actin gamma 1)
- DLC1 (DLC1 Rho GTPase activating protein)
- BCHE (butyrylcholinesterase)
- ZNF217 (zinc finger protein 217)
- RPLP0 (ribosomal protein lateral stalk subunit P0)
- KLF6 (KLF transcription factor 6)
- SLC38A2 (solute carrier family 38 member 2)
- CANX (calnexin)
- RPS19 (ribosomal protein S19)
- RPS6 (ribosomal protein S6)
- RPL26 (ribosomal protein L26)
- YBX1 (Y-box binding protein 1)
- RPS20 (ribosomal protein S20)
- RPLP2 (ribosomal protein lateral stalk subunit P2)
- RPL12 (ribosomal protein L12)
- ADGRG6 (adhesion G protein-coupled receptor G6)
- RPL38 (ribosomal protein L38)
- SLC38A1 (solute carrier family 38 member 1)
- SQSTM1 (sequestosome 1)
- RACK1 (receptor for activated C kinase 1)
- HSPA8 (heat shock protein family A (Hsp70) member 8)
- RPL34 (ribosomal protein L34)
- TMEM123 (transmembrane protein 123)
- CCND1 (cyclin D1)
- ACTR2 (actin related protein 2)
- HNRNPH1 (heterogeneous nuclear ribonucleoprotein H1)
- RPS27A (ribosomal protein S27a)
- RPS16 (ribosomal protein S16)
- EDARADD (EDAR associated via death domain)
- MTAP (methylthioadenosine phosphorylase)
- PTMA (prothymosin alpha)
- TXNRD1 (thioredoxin reductase 1)
- DDX5 (DEAD-box helicase 5)
- CXADR (CXADR cell adhesion molecule)
- RPS5 (ribosomal protein S5)
- GNAS (GNAS complex locus)
- ITGB1 (integrin subunit beta 1)
- LRRTM4 (leucine rich repeat transmembrane neuronal 4)
- TAS2R14 (taste 2 receptor member 14)
- KIF5B (kinesin family member 5B)
- PCDH7 (protocadherin 7)
- VCL (vinculin)
- HSPD1 (heat shock protein family D (Hsp60) member 1)
- RPL6 (ribosomal protein L6)
- RPS14 (ribosomal protein S14)
- TNPO1 (transportin 1)
- YWHAZ (tyrosine 3-monooxygenase/tryptophan 5-monooxygenase activation protein zeta)
- EGLN1 (egl-9 family hypoxia inducible factor 1)
- RPS27 (ribosomal protein S27)
- RPL27A (ribosomal protein L27a)
- RPL36A (ribosomal protein L36a)
- NPC1 (NPC intracellular cholesterol transporter 1)
- NEK7 (NIMA related kinase 7)
- MKI67 (marker of proliferation Ki-67)
- MYL12B (myosin light chain 12B)
- ARF1 (ARF GTPase 1)
- CLNS1A (chloride nucleotide-sensitive channel 1A)
- WDR45B (WD repeat domain 45B)
- MAP3K2 (mitogen-activated protein kinase kinase kinase 2)
- AFG3L2 (AFG3 like matrix AAA peptidase subunit 2)
- RPL39 (ribosomal protein L39)
- RPS24 (ribosomal protein S24)
- RPL7 (ribosomal protein L7)
- RPL11 (ribosomal protein L11)
- RAD21 (RAD21 cohesin complex component)
- PJA2 (praja ring finger ubiquitin ligase 2)
- CLTC (clathrin heavy chain)
- OGA (O-GlcNAcase)
- RSL1D1 (ribosomal L1 domain containing 1)
- PCNP (PEST proteolytic signal containing nuclear protein)
- YAP1 (Yes1 associated transcriptional regulator)
- RPL8 (ribosomal protein L8)
- RPS23 (ribosomal protein S23)
- RPL36 (ribosomal protein L36)
- RPL37 (ribosomal protein L37)
- RPS21 (ribosomal protein S21)
